Gene set: NAGLU
Species: Homo sapiens
Database: Harmonizome dataset LINCS L1000 CMAP CRISPR Knockout Consensus Signatures
Description: N-acetylglucosaminidase, alpha. This gene encodes an enzyme that degrades heparan sulfate by hydrolysis of terminal N-acetyl-D-glucosamine residues in N-acetyl-alpha-D-glucosaminides. Defects in this gene are the cause of mucopolysaccharidosis type IIIB (MPS-IIIB), also known as Sanfilippo syndrome B. This disease is characterized by the lysosomal accumulation and urinary excretion of heparan sulfate. [provided by RefSeq, Jul 2008] (NCBI Entrez Gene Database, 4669)
Link: https://ncbi.nlm.nih.gov/gene/4669
Set type: gene perturbation
Association: gene-gene associations by differential expression of gene A following perturbation of gene B
Measurement: gene expression by L1000 assay

Increased expression (250):
S100A8 JCHAIN TXNDC9 NNMT ADI1 SDC1 KRT5 EIF5A TACSTD2 CXCL12 SERPINA1 P3H2 SIRT3 FGFR3 S100A9 OLFM4 SRGN BLTP2 LYZ LCN2 IKZF1 CCP110 DCXR CSTA CXCL14
LTF KRT19 ALOX5 ADD3 DHCR24 TAGLN GJA1 VTCN1 SLC6A8 FLOT2 CHI3L1 ID1 AKR7A3 MZB1 FAM162A LSM5 RPS5 PRDX2 MT1G HBZ C4BPA FXYD3 TMEM45A SNCA S100A12
VCAM1 PLK1 DEFA4 SERPINE2 TMEM14B IGFBP2 CASP2 PSMB9 CAMP LST1 HMBS ITGAE RPA3 HMMR AKR7A2 EEF1E1 SLPI MMP7 XPNPEP1 HNRNPL SPCS3 MT1E TNFSF10 BIRC5 MT1HL1
COMMD8 FCGR3B TMT1A SELENBP1 MYB RETN KRT6B POLE2 MBOAT2 GTPBP8 TCN1 PSME1 DNAJA3 MMP9 RBBP8 COXFA4 DHCR7 UCHL3 CYBB PRG2 ALDH4A1 GLYAT OIP5 FRZB IFITM2
AXL LCP1 F12 TSNAX TBX2 KRT14 HLA-DOB CEP15 C1R RWDD1 BGN MMADHC ZNF274 TRIM29 LSM2 FST NPM3 RNF128 CFI SNRNP40 ECI2 SH3YL1 DLGAP5 SDF2L1 PPP1R3C
ZBTB20 VBP1 CHPT1 HABP2 TECR PIN1 MSRB1 NRGN DCAF11 PITX3 E2F2 STT3A ADIRF RPP40 CA2 BPI SNRNP25 HMGN4 MT1X ALG5 ERI2 FCN3 ALAS2 CASP1 VAMP8
HBD SLC3A1 IGFLR1 ABHD10 SLC37A4 PPBP DNASE1L3 SLC4A1 SPINK4 AGPAT1 TMEM50B AHSP SDHAF3 SLC15A2 LXN ELOVL6 LYL1 IPO13 ADH5 QTRT1 UBE2S PF4 NDUFB5 DEPP1 ALB
TST NARF EPB42 SLC5A6 ATP10D NIT2 CDKN2A PLS3 SEH1L ELOVL1 CAPZA2 ARPC4 TFR2 HBB CBR4 NDUFB7 COXFA4L2 UBAC1 ZDHHC4 SERHL2 PREB KRT15 SSX2IP MT1H FPR1
EI24 TCL1B RHCE EXT1 STEAP3 MRPL33 PDZK1IP1 MT1F GCHFR DUSP22 PGLYRP1 ZFAND1 TMEM14A DACT1 FAIM CCDC85B VAV3 ORC4 PAK1 MRPS33 CFB KLF1 ODC1 ASH2L COLEC11
AAMDC CCNE2 SLC25A37 NCAPG2 DNAJC15 NUDT4 CD300A EIF2S3 NKG7 CHMP6 ADAMTS1 SERPINF1 CROCCP2 CEP70 GPX1 SERPINI1 CRIP2 CD3E ID4 EAF2 RNASE3 AQP1 ZW10 INSIG1 UROS

Decreased expression (250):
IFI44L, PEG3, COL15A1, GOLM1, MX1, APOD, ARHGEF3, ACKR3, IER5, SRC, ZMAT3, PCNA, ISG15, CD99, TENT5A, EPB41L3, SPRY1, IFIT1, PEG10, NFKBIE, SPATS2L, ITM2A, IFI44, PALLD, NRCAM,
GNAS, ATF3, MGLL, SNAP25, EGR2, KLF6, CPE, SLC7A11, TAOK3, ALDH1A2, PPP1R13B, OXTR, MPPED2, OAS2, GASK1B, DIPK1A, MTUS1, KLF4, OLFML2A, PDE4DIP, CDKN1A, MFAP5, OAS1, HERC6, HSPB8,
ADGRG2, RBM47, HERC5, OAS3, MEIS1, TLR4, RBPJ, EMP1, CCDC86, RGCC, MXRA5, ZNF281, HOMER1, CAPN6, OLFM1, WASL, AGR2, EGR1, ETS2, USP6NL, KLK11, PMAIP1, OSR2, PBX1, MSX1,
REEP1, JAM2, FNDC3B, SPRED2, ATXN1, IGF2BP3, ABAT, NAP1L2, ADAM10, SLC1A3, ZKSCAN1, CHGB, TSC22D2, AMPH, GRIA2, PFKFB3, DUSP2, ATP2B1, PDGFD, THBS4, TGFBR3, MARCKS, AHCYL1, NR4A2, PRNP,
PFKP, CXCL3, ANK2, TMEM185B, INAVA, VWF, SERPINB8, HSPA1A, SCG5, PLCB4, SLC38A1, KLHL41, TSPAN7, CPM, DPP8, ANO1, SYNM, MAF, PDGFRL, RBPMS, GPR183, KYNU, ABHD4, DENND4C, MATN2,
TWIST1, RRAGD, EGFL6, RGS1, RAB9A, CRABP2, ACOT9, CTSZ, PCSK5, KIF5B, GAS1, GPRC5B, KCNN3, TMEM255A, LAMP3, RASGRP3, STON1, SETBP1, SASH1, COBL, IFIH1, CLIP1, HSPA9, ABCG1, CASK,
IRS2, RBMS1, N4BP1, CCND2, FBXL7, GSDME, TNFAIP3, APOLD1, FNBP1, CRIP1, JMJD1C, ASAP1, KLF9, ARPP19, STK26, MYC, MYCN, HLX, RUNX1T1, SLC2A3, SGCB, MEN1, ZFP36, SOX11, PPP1R9A,
FGF13, RAB11FIP1, DUSP10, EIF1AY, COPA, RDX, BCAR3, NBEA, TNFRSF21, PDZD2, SOX4, CD83, NR4A3, LRIG1, SMARCA2, TAB2, RIPK2, ALDH3A1, ABLIM1, AHR, FZD3, FHL1, ROBO1, KCNAB2, ATP2A2,
DMXL2, AHNAK, COLEC12, ZFAND5, ST6GALNAC5, PRDX1, OLFML2B, TACC1, GSN, AGAP1, SORBS1, ANKRD17, STC1, PAM, IGF1R, PHACTR2, CDC50A, ADAMTS5, ASCL1, ADAR, CYP1A1, PSD3, CXCL10, IFIT3, GREB1,
SLAMF1, CHN1, YWHAB, FRS2, PLXDC1, SNAPC1, TNFRSF10B, DIO2, MAP1B, IDS, FN1, RFTN1, CXCL5, SOCS6, DKK1, DUSP5, TSPYL5, USP9X, MX2, IST1, RAPGEF4, HNMT, CNR1, CCL4, MPDZ
